Organism: Homo sapiens
Source: Harmonizome dataset LINCS L1000 CMAP Signatures of Differentially Expressed Genes for Small Molecules
Set type: small molecule perturbation
Association: gene-small molecule associations by differential expression of gene following small molecule perturbation
Measurement: gene expression by L1000 assay

Increased expression (29):
1060P11.3 ABAT ARMCX3 BEX4 CDKN1A CEP15 CFB CYP1B1 CYP4B1 DLK1 ELAPOR1 FGB FKBP1B FOXO3 GLRX LGALS1 LGMN MSMB MYBPC1 NISCH PTN ROBO1 SERPINA3 SERPINF1 THBS1
TIPARP UGDH ZBTB16 ZBTB18

Decreased expression (10):
- ABCG1 (ATP binding cassette subfamily G member 1)
- CA12 (carbonic anhydrase 12)
- CDC5L (cell division cycle 5 like)
- HOPX (HOP homeobox)
- ID4 (inhibitor of DNA binding 4)
- IGFBP3 (insulin like growth factor binding protein 3)
- MYC (MYC proto-oncogene, bHLH transcription factor)
- PLS3 (plastin 3)
- PNP (purine nucleoside phosphorylase)
- SPRR1B (small proline rich protein 1B)

Gene list: BRD-K56515112_Medrysone_VCAP_6.0_h_10.0_um
